Organism: Homo sapiens
Source: CM4AI KOLF21J CRISPRi Gene Perturbation Atlas, Harmonizome

Up-regulated genes (234):
ACTL10, ACTN2, ADAM8, ADCY4, ADGRF5, AKR7L, ALLC, ANXA2R, ARMS2, ASCL3, ATP1A4, ATP6AP2, B3GALT6, B3GAT3, BCL10, BHMT2, BRINP2, C1orf122, C4orf17, CA1, CALY, CAPN14, CATSPERT, CCDC144A, CD48,
CD58, CDSN, CFAP97D1, CHRND, CLVS1, CMTM1, CNGA3, COL15A1, COX8C, CSTF2, CT55, CTAG2, CTSS, CYP26B1, CYP2F1, DCST1, DGKH, DNAJC5G, DNASE1L3, DOCK2, DRD3, DTL, DYDC1, EBLN1, ECM1,
EGFL6, ELAVL4, ERMN, EVC, EVI2A, EVPLL, F8, FAM151A, FAM90A1, FBXL13, FBXO39, FBXO5, FCN3, FCRLB, FGL2, FKBP5, FLACC1, FLNC, FRK, FRMPD2, FSHR, FSTL3, FXYD3, GABRA1, GALNT13,
GBX1, GFAP, GIPC3, GJD3, GLYR1, GMNC, GPD1, GPNMB, GPR150, GPR151, GPR83, GPRC5A, GREM1, GSTA1, H2BC12, HAL, HAS1, HBA2, HEATR9, HGF, HLA-DPA1, HORMAD2, IER5, INHBC, IRX1,
ITPR1, IZUMO4, KCNIP2, KHDC3L, KLHL33, KLHL35, KRABD5, LCN10, LDHC, LGSN, LINC02798, LRRC25, LRRC63, MAGEB17, MAOA, MAPKAP1, MBOAT4, MCM2, METTL13, MINDY4B, MPG, MSX2, MUC20, MVB12A, MYCBP2,
NBPF15, NDUFA8, NKPD1, NMT2, NOTUM, NRROS, NRSN1, OAS2, OOSP3, OR13A1, OR13C9, OR5V1, OR7C1, OR8A1, P4HA3, PAGE4, PAX7, PCDHB15, PDCD1, PGR, PHAF1, PHOX2A, PLCH2, PMP22, PNLDC1,
PNLIPRP3, POLR1F, PON1, POU2AF3, POU3F2, PRB2, PRDM16, PRSS27, PRSS38, PTPN22, PXT1, RAD51AP2, RAP1GDS1, RASD2, RASSF10, RGL1, RGS21, RIBC1, ROM1, ROPN1L, SAMD7, SCN2B, SDHAF4, SDS, SEMA3G,
SERPIND1, SEZ6L, SF3B4, SGCG, SGMS2, SH2D7, SHCBP1L, SLC16A10, SLC16A8, SLC25A11, SLC25A26, SLC2A5, SLC39A12, SLC52A1, SLC8A3, SLX1B, SMIM19, SMPDL3A, SMYD4, SPAG11B, SPATA31F3, SPDEF, SPDYE2B, SPINK6, SRD5A2,
SRMS, SSTR5, ST8SIA4, STPG3, SULT2B1, TAS2R19, TBX10, TBX3, TCN1, TECRL, TFF3, THTPA, TIGD3, TINAGL1, TMEM151A, TMEM217, TMIGD2, TMPPE, TMT1B, TNFRSF13B, TNFSF4, TNS2, TOX2, TRIM73, TRPA1,
TSNAXIP1, TTC22, UBA7, VCP, WDR64, WNT11, ZFP64, ZNF648, ZNF835

Silenced gene: TAF5
